Organism: Mus musculus
Source: Enrichr library RNAseq Automatic GEO Signatures Mouse
Set type: genes differentially expressed between conditions of a GEO RNA-seq study

Up-regulated or higher (250):
Spry2, Sptssa, Ahcy, Fbxo38, Tex264, Gm13611, Pik3r6, Smim11, Spsb2, RP23-296K6.1, Cbfb, Cd9, Manf, mt-Cytb, Ficd, Ctbp1, Lcp1, P2ry12, Ptpn21, Selenop, Trappc1, Hexim1, Atp5f1a, Hagh, Gm42522,
Tlr2, Vps25, Pigf, Selenof, Dse, Rps16-ps2, Rab5if, Ramac, Tmem258, Crybb1, Cd53, Ndufa7, Lpxn, Rpl35, Impdh2-ps, Rnaset2b, Rpl27-ps3, Trim2, Galk1, Mt1, Mgrn1, Samtor, Rps3a1, Arel1, Orc3,
Slc7a7, S100g, Trim28, Zfp2, Acer2, Actg1, Tecr, Rasal2, Dnajb11, Tor1aip1, Hcfc1r1, Rarres2, Rmnd5b, Sufu, Trim47, Itm2b, Upk1b, Gusb, Qrfp, Cd81, Btf3, Ntaq1, Atp5mf, Cdc42, Slc37a4,
Cyp4f16, Rhog, Zfp862-ps, Mnt, Tsen34, Cyp27a1, Hsd17b11, Garre1, Txk, Sspn, Cyp20a1, Gm26992, Abcg1, Flot2, Gbe1, Glb1, Rnpep, Eef1a1, Pid1, Gm21778, Arf4, Tmbim6, Zfp94, Sft2d1rt, Slc25a5,
Spcs3, Icos, Rpl30, Katnbl1, Cmtm6, Llgl1, Tgfbr1, Il10rb, Adgre1, Itgb5, Pfkfb4, Ppia, Dtx2, C1qc, Slc36a4, Cpq, Gm10073, Seh1l, Gm29257, Zfp235, Crlf2, Cog6, Gpx1, Upp2, Ndufc2,
Tnip1, Ndufb6, Zmat5, Stox2, Tmed2, Tyrobp, Vps26a, Cst3, Itm2c, Spata13, Ccdc90b, Ttyh3, Ncbp1, Tapt1, Dxo, mt-Co3, Rps26, Lamp1, Chsy1, Cebpb, Cdyl2, Tnfrsf21, Tspan3, Fth1, Crx,
Cmtm3, BC035044, Gab1, Dhcr7, Tmsb4x, Tmem59, Ctsl, Gal3st4, Rps13-ps1, Hax1, Slc68a1, Mrps26, Tubb4b, Pde2a, Phf7, Lgmn, Selenot, Rnf114, Gng10, Mpeg1, Irf7, Igtp, Calb1, Ndufa1, Gm10163,
Nfs1, Polr2d, Nubpl, Syvn1, Fcgr3, Elmo1, Eif2s3x, Fam117b, Slc23a2, Gaa, Fcer1g, Ext2, Laptm4b, Hcfc1, Ubqln2, Ankrd23, Comt, F8a, Tmem256, Dusp6, Pgcka1, Sirpa, Itgb2, Sec11c, Stard3nl,
Cnpy3, Zfp456, B2m, B3galt5, Wars2, RP23-62O7.9, Cnn2, 1110059E24Rik, Hexb, Dop1b, Ptafr, Ccr5, Dda1, Rb1, Tbc1d30, Vipas39, Myo1c, mt-Nd3, Cd164, Abca1, Cdc42ep3, Slc29a1, P2rx7, Adam10, Tgfbr2,
Pnma8c, Slc12a7, P4hb, St6gal1, Stt3a, Gbp6, Pak2, Ctif, Eif4ebp2, AW822252, Epb41l2, Rbpms, Oat, Naip2, Mcrs1, Uba52, Cab39l, Saraf, Traf3, Cib1, Nradd, mt-Nd4, Lpcat2, Tspan7, mt-Co2

Down-regulated or lower (250):
4930526A20Rik, 4930562C15Rik, 9330159F19Rik, Abcf1, AC132444.6, Acin1, Adck2, Adgrl1, Akap5, Akap9, Amd-ps3, Ankhd1, Ankrd40, Anp32b, Arfgap1, Arhgap4, Arhgef40, Arid4a, Arid5a, Asxl2, Atg13, Aup1, B3gnt2, Baiap3, Banp,
Baz1b, Baz2a, Baz2b, BC048546, Bcl11a, Bclaf1, Birc6, Brf1, Brwd1, Bscl2, Btbd9, Calr, Cast, Ccdc66, Cchcr1, Cdca8, Cdk2ap1rt, Cdo1, Cenpc1, Cenpi, Cer1, Chd2, Chd7, Chd9, Chic1,
Clint1, Csnk1g1, Cspp1, Ddx3y, Diaph2, Dmd, Dnajc5, Dst, Dusp7, Dync2i1, E2f2, Edc3, Ehbp1l1, Eif4e3, Elp6, Emsy, Epha5, Fance, Fcf1, Fchsd2, Fgf11, Fn1, Foxl1, Fstl1, Ftsj3,
Fuz, Fyb1, Gcdh, Gemin2, Glcci1, Gm10521, Gm12693, Gm13722, Gm14324, Gm14849, Gm15720, Gm21092, Gm3005, Gm3362, Gm37102, Gm42785, Gm43720, Gm4841, Gm4895, Gm5898, Gm6292, Gm9726, Gm9843, Gm9964, Gon4l,
Gpd1l, Gpr37, Grin2b, Grn, Gsap, H2ac25, Ppox, Homer3, Hsp90ab1, Huwe1, Hyal1, Hypk, Ifi203, Il17ra, Ing1, Jakmip1, Jarid2, Kat14, Ksr2, Lig1, Lmna, Lrch3, Luc7l2, Maml3, Mbd4,
Mea1, Med25, Mertk, Metap2, Mier3, Mrpl35, Mtf1, Mvp, Mx2, Myo7a, Nacc2, Nbea, Ncln, Neurod6, Nipbl, Nop58, Nr2f2, Nucks1, Ogfod2, Or52a24, Orc5, Osbpl3, Otud7b, Parp14, Paxbp1,
Pcdh9, Phf20l1, Pik3c2a, Pik3r1, Pltp, Pms1, Pnisr, Polr2l, Pou1f1, Ppp1r12a, Ppp4r1l-ps, Prdm2, Prdx2, Prpf38b, Prpf4b, Prrc2c, Psmc1, Psmd7, Ptges3l, Ptms, Ptprk, Pyroxd1, Rab3c, Ralgps2, Rbks,
Rbm25, Rest, Rilpl2, Ripor2, Rnf123, Rpl14, Rpl27a, Rps20, Rrbp1, Sarnp, Sass6, Sbno1, Sfswap, Sfxn3, Slc25a46, Smc1a, Smc6, Snw1, Sparc, Spata2l, Spock2, Srsf11, Ssh2, Strbp, Stx3,
Sub1, Supt16, Supt5, Syt1, Tada2a, Tagap1, Taok2, Tbca, Tenm1, Tepsin, Timm22, Tmem126b, Tmem72, Tmod1, Tpm4, Tpr, Tra2a, Trim37, Trim7, Trmt10a, Trmt2a, Ttr, Tut4, Uap1l1, Usp35,
Usp45, Usp54, Uty, Vps13d, Vps33b, Vti1b, Wac, Wdr26, Wdr55, Wipi2, Zbtb48, Zc3h11a, Zcwpw1, Zeb2, Zfp1007, Zfp101, Zfp467, Zfp637, Zfp865, Zfp882, Zfyve1, Zfyve28, Zim1, Zranb2, Zrsr2-ps1

Gene set: Purified Cortical Microglia Age-Associated GSE99074 1
Study: GSE99074
